Organism: Homo sapiens
Source: Enrichr library LINCS L1000 Chem Pert
Set type: genes differentially expressed after treatment with a drug or compound
Resource: https://clue.io/

Up-regulated or higher (62):
- IFI6 (interferon alpha inducible protein 6)
- NPIPA1 (nuclear pore complex interacting protein family member A1)
- USP34 (ubiquitin specific peptidase 34)
- GOLGA8A (golgin A8 family member A)
- HDAC6 (histone deacetylase 6)
- RSRP1 (arginine and serine rich protein 1)
- GREM1 (gremlin 1, DAN family BMP antagonist)
- H2BC5 (H2B clustered histone 5)
- GSDMB (gasdermin B)
- WDR45 (WD repeat domain 45)
- DNAJB2 (DnaJ heat shock protein family (Hsp40) member B2)
- TRPS1 (transcriptional repressor GATA binding 1)
- COMP (cartilage oligomeric matrix protein)
- TIPARP (TCDD inducible poly(ADP-ribose) polymerase)
- MZF1 (myeloid zinc finger 1)
- SPATA20 (spermatogenesis associated 20)
- INHBA (inhibin subunit beta A)
- SEMA3C (semaphorin 3C)
- TPP1 (tripeptidyl peptidase 1)
- IRF7 (interferon regulatory factor 7)
- CD55 (CD55 molecule (Cromer blood group))
- LOC399491
- H2AC6 (H2A clustered histone 6)
- NEAT1 (nuclear paraspeckle assembly transcript 1)
- ZNF331 (zinc finger protein 331)
- KLF5 (KLF transcription factor 5)
- N4BP2L2 (NEDD4 binding protein 2 like 2)
- NR4A2 (nuclear receptor subfamily 4 group A member 2)
- H2BC12 (H2B clustered histone 12)
- CDK5RAP3 (CDK5 regulatory subunit associated protein 3)
- MXRA5 (matrix remodeling associated 5)
- HERC6 (HECT and RLD domain containing E3 ubiquitin protein ligase family member 6)
- SIK1 (salt inducible kinase 1)
- OGT (O-linked N-acetylglucosamine (GlcNAc) transferase)
- AREG (amphiregulin)
- RPL31 (ribosomal protein L31)
- IFI44L (interferon induced protein 44 like)
- NUPR1 (nuclear protein 1, transcriptional regulator)
- NPC1 (NPC intracellular cholesterol transporter 1)
- TTC3 (tetratricopeptide repeat domain 3)
- SLC35E2B (solute carrier family 35 member E2B)
- HBP1 (HMG-box transcription factor 1)
- KLHL24 (kelch like family member 24)
- KLF9 (KLF transcription factor 9)
- POSTN (periostin)
- TENT5A (terminal nucleotidyltransferase 5A)
- IRS2 (insulin receptor substrate 2)
- CTSK (cathepsin K)
- ISG20 (interferon stimulated exonuclease gene 20)
- SULF1 (sulfatase 1)
- MFAP5 (microfibril associated protein 5)
- SYBU (syntabulin)
- APOD (apolipoprotein D)
- NR4A3 (nuclear receptor subfamily 4 group A member 3)
- SERPINF1 (serpin family F member 1)
- ITGBL1 (integrin subunit beta like 1)
- PKD1P1 (polycystin 1, transient receptor potential channel interacting pseudogene 1)
- DNAJC12 (DnaJ heat shock protein family (Hsp40) member C12)
- CBLB (Cbl proto-oncogene B)
- MX1 (MX dynamin like GTPase 1)
- TSC22D1 (TSC22 domain family member 1)
- FOSB (FosB proto-oncogene, AP-1 transcription factor subunit)

Down-regulated or lower (59):
- AK4 (adenylate kinase 4)
- ANP32E (acidic nuclear phosphoprotein 32 family member E)
- ARHGDIB (Rho GDP dissociation inhibitor beta)
- ASF1B (anti-silencing function 1B histone chaperone)
- BIRC5 (baculoviral IAP repeat containing 5)
- CCNA2 (cyclin A2)
- CDC20 (cell division cycle 20)
- CDC25A (cell division cycle 25A)
- CDC25B (cell division cycle 25B)
- CDC42 (cell division cycle 42)
- CLU (clusterin)
- COX7B (cytochrome c oxidase subunit 7B)
- DEFB1 (defensin beta 1)
- DKK1 (dickkopf Wnt signaling pathway inhibitor 1)
- DTL (denticleless E3 ubiquitin protein ligase adapter)
- ECI2 (enoyl-CoA delta isomerase 2)
- FABP5 (fatty acid binding protein 5)
- GCLM (glutamate-cysteine ligase modifier subunit)
- GINS1 (GINS complex subunit 1)
- GINS2 (GINS complex subunit 2)
- H4C3 (H4 clustered histone 3)
- HSPA14 (heat shock protein family A (Hsp70) member 14)
- HSPA1A (heat shock protein family A (Hsp70) member 1A)
- HSPB8 (heat shock protein family B (small) member 8)
- KIF20A (kinesin family member 20A)
- LBR (lamin B receptor)
- LMNB1 (lamin B1)
- MAD2L1 (mitotic arrest deficient 2 like 1)
- MCM10 (minichromosome maintenance 10 replication initiation factor)
- MCM4 (minichromosome maintenance complex component 4)
- MCUB (mitochondrial calcium uniporter dominant negative subunit beta)
- MYBL2 (MYB proto-oncogene like 2)
- PBK (PDZ binding kinase)
- PCLAF (PCNA clamp associated factor)
- PLAC8 (placenta associated 8)
- PNP (purine nucleoside phosphorylase)
- POLE2 (DNA polymerase epsilon 2, accessory subunit)
- POLR3K (RNA polymerase III subunit K)
- PSMA2 (proteasome 20S subunit alpha 2)
- RBX1 (ring-box 1)
- RPA3 (replication protein A3)
- RPIA (ribose 5-phosphate isomerase A)
- RRM2 (ribonucleotide reductase regulatory subunit M2)
- S100A7 (S100 calcium binding protein A7)
- S100A8 (S100 calcium binding protein A8)
- S100A9 (S100 calcium binding protein A9)
- SAP30 (Sin3A associated protein 30)
- SFRP1 (secreted frizzled related protein 1)
- SHCBP1 (SHC binding and spindle associated 1)
- SNRPG (small nuclear ribonucleoprotein polypeptide G)
- SPARC (secreted protein acidic and cysteine rich)
- SPC25 (SPC25 component of NDC80 kinetochore complex)
- STMN1 (stathmin 1)
- TFDP1 (transcription factor Dp-1)
- TMEM109 (transmembrane protein 109)
- TMSB15A (thymosin beta 15A)
- TUBB6 (tubulin beta 6 class V)
- TUBG1 (tubulin gamma 1)
- WT1 (WT1 transcription factor)

Set: LJP006 A375 24H-GSK-1059615-10
